Gene list: A-CA-04-2009(H1N1)_48Hour_None_GSE40844
Species: Homo sapiens
Database: Harmonizome dataset GEO Signatures of Differentially Expressed Genes for Viral Infections
Study: GSE40844
Link: http://www.ncbi.nlm.nih.gov/geo/query/acc.cgi?acc=GSE40844
Set type: virus perturbation
Association: gene-virus associations by differential expression of gene following viral infection
Measurement: gene expression by microarray

Increased expression (300):
TNFAIP6, IFI6, ZNF668, SYNPO2, NOG, CH25H, MYLK2, PGR, TIMM22, LINC02873, TNF, GBP5, IFNB1, TNFAIP3, CSAG2, METTL2A, GAGE7, SLC39A14, TNFSF15, ZC3H12A, ACTA1, SLC25A44, NOL11, SLC38A2, PTPN22,
MTLN, EIF2AK2, HLA-G, SHFL, KLRC2, DUSP3, LYG2, DAPK3, TSKS, LIPA, POM121L8P, CFH, NCOA7, ADGRF4, MYOZ3, CCDC38, ARID4B, CSAG1, MED17, SNHG7, SLC25A25, MT1G, CCL5, TEKTIP1, WNK4,
TMC7, LGALS9C, ADAR, LOC100507140, ZBP1, IFITM4P, PCGF5, CFAP410, RIMKLA, SNX31, AEN, SOST, BST2, NT5E, LOC100505592, SLC7A14, BLID, MYO1G, LOC100130256, CRYBA1, ANGPT2, CBFB, NPTX1, CFAP144P1, TULP2,
TXNDC2, IL7R, IFITM1, MTRR, CXCL2, LAMP3, TRAF1, DTNA, CHRAC1, PAPOLG, MX2, MAPK8, LOC646903, YIPF6, CRIPTO, SERPINB8, SLC45A3, KRT6C, ZCCHC8, INTS13, DGKG, DDR2, PSMD12, C1orf162, SURF2,
KBTBD7, MYH3, BMP6, C6orf15, ATP6V1C2, POP1, UBE2K, ARIH2, SP140, INSYN2A, ZC3H11D, MSH4, C1R, GBP3, PELP1, TMEM70, FLI1, CCNL1, UTP11, SPRY4, TBC1D20, TNFSF13B, TSBP1, SGK1, FAM91A1,
SFTA1P, PTAFR, KIF1B, ENO2, TENT5A, CYP3A43, BIK, ZNF22, FBXW10B, DDO, IFI16, CYP51A1, SUCO, KIR2DL2, STK10, IL17F, LOC284242, SPANXA1, ITGBL1, YEATS2, TUSC3, OAS2, ERAP1, BDP1, DDX60L,
ATAD3B, CSF2, RSAD2, CDKN1A, HDAC9, CXCL9, PUS7, CLTB, MT1L, UPP1, DMBT1, XYLB, SLC16A6, ALDH8A1, CD22, EXOC8, SLC1A3, FLJ30679, HSPA4L, LORICRIN, LAT2, MT1H, IER3IP1, UPK1B, IDI2-AS1,
ABCC12, RMI1, INHBA, MIR155HG, OR7A10, HNRNPH3, NR3C1, TRIM22, SP110, MYH11, ADORA2B, ATP6V1B1, NUDT4, FEZ2, POLR2D, MBD1, TMEM89, SCRT1, RANBP3L, POLR2H, HBEGF, HCP5, ZNF556, HLA-E, INSL4,
CCT5, SLC2A1, SLC9B2, F13B, PPIF, DDX55, TNFRSF10D, SNAI2, SOCS4, OXSM, POTEB, LPCAT1, RAB21, CPT1C, MIR9-1HG, PLK4, TUSC1, NUFIP1, STYX, SPEN, SLC15A3, CORT, ANKRD37, TARS1, NTSR2,
GTPBP2, UBE2B, KRT6B, TRIM14, TSHR, LAG3, LRAT, DPY19L2, SLC17A8, PNPT1, ZBTB33, SZRD1, ARL6IP6, C3orf85, SNRPF, PARP14, ANGPTL4, LOC100506548, TMED5, IL1A, POTEC, PPP1R10, ZNF585A, ITPK1, TRMT44,
CCL20, RPS6KB1, SPATA31G1, ACOT2, PDCD2L, PMS1, LIX1, RSPH4A, TMPRSS11E, PLEK2, LAP3, SULT4A1, CA2, PTGER4, USP37, LOC399491, RIMS2, ECE2, EXOSC3, IL22RA1, LOC114224, MT1E, CENPN, TAP1, PIK3AP1,
GK2, SEMA3A, MRPL35, ANO1, TPI1, LOC100133616, FASTKD5, LOC100131170, LOC100131929, NCKAP5, SRSF7, LDHAL6A, IFI27, KCNG3, COXFA4L3, LGALS9, IL12A, GARIN1B, GPR171, LDHAL6B, UTP20, GTF3C4, CENATAC, TOP3B, CHCT1

Decreased expression (300):
SNPH, SUGT1P3, GNAQ, MYO9A, WDR26, CRYM, PRKCH, COMMD6, PPP2R5C, TNS3, SEMA3D, NUDT7, CD24, RAB3B, MYO5A, AGTPBP1, CFAP299, JPH2, LYRM9, COPG2, ARL6IP5, AMIGO1, NFIL3, ATP7A, C2orf76,
FAM20C, ANKRD13A, AK5, EFHC1, SORT1, SLC16A2, PBX1, ABAT, ZDHHC7, GNA14, LIPC, DCAF4, IGBP1, MTHFR, ECEL1P2, KATNIP, KATNAL2, MFF, CSRNP3, BECN1, RCAN2, RIBC1, PTGES, BSN, APMAP,
ABCA1, PCDHA5, DKK3, TANC1, KCND2, FBXL16, RAG1, CYP4F3, ROPN1, BBIP1, MPP1, NMU, ASIC3, RCBTB2, LDAF1, DOCK4, STRAP, OSTF1, MAGED4B, NME9, NANS, TNFRSF1A, TF, TFDP2, CREB3L4,
DOCK11, QARS, KLHL5, SFRP2, GNL1, ATP2B4, S100A4, ACAP2, APOL1, SYT8, NT5DC1, CX3CR1, LOC100422737, PRKY, RPSA, DOCK1, PCM1, EPHA7, OLFML2A, PHOSPHO2-KLHL23, RPL14, ENOX1, KLRF1, TMSB15A, GLT8D2,
SERINC5, MKRN3, PIK3CD, CHN1, COPA, BOLA3-DT, CTDSPL, ODAD2, FOXP2, COL1A2, NOS1AP, NDRG3, CD164, ANK3, PLIN5, AQP3, PDK2, RALGDS, FLVCR2, EIF3L, KIAA1191, CXXC4, PDGFC, COL21A1, TMEM143,
MS4A7, ARAP3, MAGI1, HTR2A, WDR45, CATSPER4, CELA1, PHPT1, BCL6B, TMEM35A, SLCO3A1, FLJ38773, ACE, GPR161, GSTA1, TACC2, LOC728392, CNTNAP2, PRODH, ADGRA3, C1QTNF3, LOC642852, PXDN, KAZN, ZNF16,
DLK2, CYP39A1, BCLAF3, SRSF12, SEC63, BEX5, ABTB1, GRIK2, TMT1A, RPS25, RPLP0P2, LNPK, RAB40B, THBS3, FCGBP, ELMOD2, S1PR5, DTD2, CST9, C1orf21, TMEM123, GTF2IRD1, LEF1, GPR137C, DENND2C,
KCNJ16, B3GALT1, ARSD, GCNT2, KIF3C, MLXIP, COPB1, LAMP2, BAZ2A, ARMH1, HOXC10, SYNE2, SEC62, EFHD1, HHAT, SCGB1C1, EDIL3, SRPX, HCAR1, IFT80, LGALS3, RARRES2, UBL3, KLHL12, SLC25A42,
PI16, TRPM6, FRY, INHA, LOC100506014, SCN4B, HNF1B, OOEP, CD96, CFI, EGR1, ESPL1, CCT6B, XPR1, PNMA3, MEGF9, ADD3, UBXN10, PBXIP1, PIH1D2, KRT5, PPARGC1A, ITGAX, CLU, LOC100507217,
CIT, ARMC2, MAPK10, CXCL17, OR4C46, USP9X, SOFU1, DLX4, CTDSP2, AMOT, SSBP3, SESN3, TMC5, DLEU1, OBSL1, DAPK1, PNPLA4, CTSB, SUSD4, DMAC2, PGC, FKBPL, LRRC25, LOC100652770, CCDC40,
ARHGEF17, XKR5, LAPTM4A, PEX26, FAM95B1, SEPHS1, ALDH6A1, SH3BGRL2, C15orf40, CA8, DEPDC1B, CYP2E1, WDR11, URM1, SLC44A4, C11orf52, SYT11, PROC, ST6GAL1, PEX11B, RPL21, KRAS, DZANK1, HNRNPA1L2, TGOLN2,
WHRN, FMN1, RPS3A, NFU1, PLTP, RASGEF1A, DNAJC18, STOML1, CALHM3, PDIK1L, ACAD11, FAM171A1, SRCIN1, LOC100506253, VASH1, PARG, CRYGB, ARFGEF3, DIPK2B, ODF2L, PARPBP, PLSCR4, ZNF875, SERINC3, ENG
